Ifosfamide-143 mg/kg in Saline-Rat-Liver-3d
Rattus norvegicus, Enrichr library DrugMatrix

Set type: genes differentially expressed in rat or human cells and tissues after a compound
Resource: https://ntp.niehs.nih.gov/drugmatrix/

Up-regulated or higher (296):
Abcb11, Abcb6, Abhd14b, Acaa1b, Acadm, Acads, Ace, Acox1, Acox2, Acp2, Acsl4, Acy1, Adh1c, Adh4, Adtrp, Ahcy, Aifm1, Ak3, Akap4, Akr1a1, Akr1d1, Akr7a3, Alas1, Amacr, Ammecr1l,
Anapc5, Anp32a, Aox1, Ap2m1, Apcs, Apoa2, Apoa5, Apoe, Arf5, Asgr1, Aspg, Tat, Atp6ap2, Atp6v1c1, Baat, Bckdhb, Bri3, Bsg, C13h1orf115, C4bpa, C5h1orf50, C8b, C9, Ccs, Cd302,
Cd63, Cdc42, Cdo1, Cenpi, Ces1c, Ces1e, Cfi, Cideb, Cisd1, Cldn3, Clk4, Clu, Col18a1, Cops4, Cops9, Cpb2, Cpq, Cpt1a, Crym, Cstb, Ctdsp1, Ctsc, Cyb5a, Cyp2a2, Cyp2c11,
Cyp2c6, Cyp2e1, Cyp3a18, Cyp3a23-3a1, Cyp4f6, Cyp51, Cyp7a1, Dao, Dcxr, Dhrs1, Diaph1, Dis3l, Uox, Dpys, Dram2, Echs1, Eci3, Eef2, Ei24, Eif5, Emc3, Enpep, Enpp2, Ephx1, Etf1,
F5, Fabp7, Fam162a, Fcgrt, Fh, Fmo1, Fmo5, Ftcd, Fth1, Furin, Gadd45gip1, Gc, Gch1, Gclm, Glyatl2, Gnb1, Gnmt, Grhpr, Grpel1, Gsr, Gsta2, Gstm1, Gsta3, Gstp1, Gstt1, Gstt3,
Hacl1, Hao2, Herpud1, Hexa, Higd2a, Hikeshi, Hmgcr, Hoga1, Hp, Hprt1, Hrg, Hsd17b10, Hsd17b2, HSD3B, Hsd3b7, Hspa8, Hspb8, Htra1, Icam1, Id1, Id3, Igfbp2, Immt, Inmt, Itih3,
Itih4, Jade1, Kat2b, Kdelr1, Klf15, Klf9, Klkb1, Lamtor2, Larp4b, Lcat, Ldhd, LOC685548, Marchf6, Mat1a, Mbl1, Mccc1, Mfsd2a, Mgmt, Mgst1, Minpp1, Mocs1, Mpc1, Mpnd, Mpst, Mrpl17,
Mrpl28, Mrps12, Mrps7, Mst1, Mtarc2, Myd88, Ndufa5, Ndufb7, Ndufb8, Nedd8, Nherf1, Nipsnap1, Nit1, Nit2, Npm1, Nr0b2, Nr1i2, Nrbp2, Nudt16l1, Osbpl9, Papss2, Pccb, Pdia3, Pdia4, Pdia5,
Pfkfb1, Pgrmc1, Plbd2, Plg, Pmpca, Polr2i, Pon1, Ppp1ca, Ppp1cb, Ppp1cc, Prdx1, Prdx4, Prkd3, Proc, Prodh2, Psmb3, Psmb7, Psmd4, Psmd6, Rbm25l1, Rcl1, Rdh16, Retsat, RGD1564906, RGD1565889,
Rnd2, Rnf19a, Rpl23, Rps19, Rpsa, Sdc2, Sdf2l1, Sds, Selenbp1, Selenop, Selenow, Serpina10, Serpina11, Serpina3c, Slc10a1, Slc22a1, Slc22a18, Slc22a7, Slc27a2, Slc2a2, Slc37a4, Slc38a3, Slc7a9, Slco1a1, Slco2b1,
Sod1, Stard10, Stat2, Stau1, Stbd1, Suclg1, SULT1C1, Sult1e1, Swi5, Tcp1, Thap3, Timm13, Tmem176a, Tmem205, Tmem223, Tmem256, Tmem50a, Tmpo, Tmt1a, Tmub1, Tnf, Tprg1l, Trappc6a, Tsku, Tspan12,
Tuba1b, Tubb4b, Tusc3, Txn1, Ube2b, Ube2z, Ugdh, Ugp2, UGT1A6, Ugt2b15, Unc5a, Ung, Uqcrc2, Usp2, Vtn, Wfdc2, Xirp1, Xylb, Zfand6, Zfp354a

Down-regulated or lower (304):
A2m, Aadac, Aadat, Acaa2, Acat1, Acly, Acsl1, Acss2, Adi1, Adipor2, Adora3, Agt, Aif1, Akr1c14, Alas2, Alb, Aldh3a2, Aldh6a1, Amfr, Ang, Ankrd13c, Apoa1, Apoc1, Arf4, Arl6ip5,
As3mt, Asgr2, Asic3, Atp5f1a, Atp5f1c, Atp5mc1, Atp5mc3, Atp5po, Avpr1a, Azgp1, Bach1, Banf1, Bkgd, Bmal1, Btg2, C1qb, C3, C4bpb, C5l1, Ca3, Capn15, Cavin3, Ccl6, Cd14, Cd74,
Cdc50a, Cdh1, Cept1, Chka, Chkb, Chmp5, Chpt1, Chst10, Churc1, Clpx, Cmbl, Cmtr1, Col4a1, Comt, Copz1, Cox7b, Cp, Crem, Crot, Csad, Csrp1, Ctsh, Ctss, Cxcl1, Cxcl12,
Cxxc5, Cycs, Cyp1a2, Dab2ip, Dapk1, Ddc, Ddx6, Depp1, Dgat2, Dio1, Dusp2, Ebp, Ece1, Echdc1, Echdc2, Eef1b2, Ehhadh, Enpp3, Esd, Ethe1, F10, Faap24, Fabp1, Fads1, Fads2,
Fahd2a, Fam120a, Fasn, Fcna, Fetub, Fkbp11, Folr1, G3bp2, G6pc1, Gabarap, Gadd45a, Gamt, Gbe1, Gckr, Ghdc, Gjb1, Gk, Gldc, Glod5, Glul, Gnpnat1, Gucy1b2, Hadh, Hmga2, Hnrnpk,
Hspa5, Hspe1, Ibsp, Ifngr1, Inhbe, Insig2, Irf2bpl, Kank1, Kcna2, Kdelr2, Khk, Pnp, Kynu, Lcn2, Ldha, Ldhal1, Lgals8, Lhpp, Lman1, Mag, Mal2, Manf, Map2k5, Mdh2, Mgat3,
Mgat4b, Mif, Mrfap1, Mrpl41, Mrps35, Mrps5, Msmo1, Msrb1, Mtarc1, Myh9, Napa, Ncl-ps1, Ndufb5, Nedd4, Nipsnap3a, Nlgn2, Nme2, Nos2, Notch2, Nptxr, Nrep, Nsdhl, Nt5e, Nudt7, Nupr1,
Oas1k, Orm1, Os9, Osgin1, P4hb, Pabir1, Pacc1, Pcbp1, Pecr, Pemt, Perp, Pgap6, Pgk1, Pgrmc2, Phb2, Pigr, Pklr, Plaat3, Plac8, Plbd1, Pmvk, Pnrc1, Pc, Pon2, Popdc2,
Ppcs, Ppp1r3c, Prdx2, Prelid1, Prlr, Prph, Psma5, Psma6, Pts, Pttg1ip, Pxmp2, Rab5if, Ran, Rarres2, Rbbp7, Rbis, Rbp1, Reep6, RGD1561181, RGD1565157, Rheb, Rida, Rnase4, Rnaset2, Rnls,
Rpl10, Rpl10a, Rpl12, Rpl29, Rpl32, Rpl35a, Rpl39, Rpl6, Rps11, Rps15, Rps17, Rps20, Rps3a, Rps6, Rps8, Rrbp1, Rrp7a, RT1-Da, Sar1b, Sars1, Sc5d, Scp2, Sdf4, Sdhb, Sec22b,
Sephs2, Serpina3m, Serpind1, Sert1, Shmt2, Sigmar1, Slc16a1, Slc25a30, Slpi, Smad5, Smpd1, Smpdl3a, Snx5, Son, Sparc, Spp2, Sqor, Srd5a1, Ssr2, St3gal6, Stt3b, Sub1, Sult1a1, Sult2a1, Sumo3,
Tacr1, Tars1, Tceal8, Tgoln2, Timm10, Tmcc2, Tmed9, Tmem11, Tmem135, Tnfsf12, Tpt1, Tsc22d1, Txnip, Tyrobp, Uba2, Ube2f, Ubl3, Uqcrh, Urah, Vdac3, Vegfa, Vkorc1, Vmp1, Vps51, Vrk3,
Wbp1l, Wdr83os, Ybx3, Zfp36l1
